# GSE77108 0 V 9 SAHA HUMAN

Organism: Homo sapiens
Source: Enrichr library RummaGEO DrugPerturbations 2025
Set type: genes differentially expressed after treatment with a drug or compound
Resource: https://rummageo.com/

Up-regulated or higher (971):
MID2, EID1, PRKDC, GBP1, SYNGAP1, ANKRD13B, EHD4, POLD2, FAN1, FAM114A1, AGAP1, TSPAN5, NEK6, ASAP3, KLHL13, DPYSL3, SLC26A2, IL13RA1, RRP36, IQCJ-SCHIP1, FAM168A, JAZF1, WIPI1, KRT19, CAMTA2,
LRRC8D, NCAPD2, SEL1L3, PPIP5K2, LANCL1, RPS6KA2, GPRC5B, ABI3, IL1R1, KRT80, SMURF2, DBNL, VPS13B, CNTN3, GLIPR1, DENND3, CBX5, TBCK, TMEM245, NIBAN2, TMTC1, CDC42EP3, PIEZO2, MAML3, PAPSS2,
RGS12, ERC1, ERG, RBM41, GALNT11, TCAF1, BNC2, BCKDK, NBAS, NANOS3, FLOT2, ADARB1, KCNAB1, BLOC1S5, SFI1, DENND5B, PDLIM5, COL5A1, BIN1, PRKX, ELOVL6, OCEL1, SCN8A, AGPAT4, MRTFB,
IL6, NEK1, CCNY, RTL10, INTS9, GIMAP2, HTRA1, KNOP1, CALM2, MON2, PHLDB2, TMEM164, PARP1, EML1, TRAM2, CARD11, CCND1, SYNE2, ARFGEF1, RIOX2, NAV2, KIF2C, SNX6, FBXW2, CDCA7L,
SVIL, OSBPL10, SLC25A12, PHLDB1, RBMS2, CGNL1, CPNE7, FOXN3, USP53, SRI, HAUS5, MSH3, ITPR2, MYO10, MFAP2, SULT1B1, THBS2, FAM171A1, ITGA3, RNASE1, NFIB, BABAM2, SYCP2, MGARP, PEX2,
XXYLT1, MAPRE2, ILK, GSTA4, KANK2, ACVRL1, DLG1, MFN1, TMEM223, MYC, UVRAG, KTN1, MANSC1, MEIS2, HHIP, KIAA0753, PRSS23, IRF2BP2, FHL2, LIMCH1, ANXA11, LMO7, CENPO, EPHB4, MCM4,
CARD10, ASCC1, LAMB1, CENPB, VKORC1L1, ERAP2, DOCK5, CELF2, SPATS2, UBE2Q2, SH3RF3, PUDP, NAGK, TNS2, NTN4, ABLIM3, ANKRD33B, CTNND1, DOP1B, SEPTIN11, SEMA3F, ABCA8, ARAP3, C2orf68, VCAN,
EHMT1, ALS2CL, AFAP1, MAP4, WDHD1, EIF4G3, RAB10, MSN, CARD16, POLD3, ARHGAP22, ARHGEF7, UBE2F, RASSF3, NAPEPLD, SH3KBP1, BAZ1A, CAPN2, ARHGAP23, TRIM14, CDC42BPA, CAVIN2, ITGB3, EPB41, LYL1,
SEC22C, MCM3, TTLL12, SPOCK1, ROBO3, HILPDA, ATRN, NSD2, GNPTAB, ARB2A, RHOA, LRATD2, LMLN, CDK14, RAP1GDS1, EPB41L1, STOM, DGKA, ZNF706, TBCD, CC2D2A, RGS10, SLC38A10, HEY2, JADE1,
ECI2, RARB, PECAM1, CDH11, SCGB1D1, LRRC45, LRRFIP1, ACO1, BCL2L1, SERPINB6, SCD, COL8A1, PLA2R1, UTP20, PKN3, GATA6, INF2, TOR4A, SND1, CAPN1, LRRC28, MECOM, DCTN2, BMX, DPYD,
CHURC1-FNTB, TTF2, TBC1D2B, F2R, ERLIN2, NCOA2, POFUT1, SLIT2, PTP4A2, GJD3, FNDC3B, CCN2, TRIB2, SEC14L1, UCK2, FAF1, NFE2L3, POLL, ETV6, ERCC6, MICAL2, PTCD3, CENPF, PLAU, IGFBP6,
PITPNM3, CD59, PLEK2, SLC25A37, SNTB2, STAU1, UBE2L6, ARID1B, SYNC, GBA2, CCBE1, SARNP, CORO1C, CDCA3, ACAD10, CPNE5, SMC1A, ARL15, MCTP1, ATP5F1A, ARMC9, FLII, SUOX, BTBD6, KDR,
BMP6, HERC4, CD274, ITGA6, ICAM2, NUAK1, SYNJ2BP, LAMC1, TPM4, ENG, NLE1, MYL9, SEMA3D, LPGAT1, TRIM13, NNMT, FRMD4B, CADM3, TCTN2, ADAM9, TBL1X, MYO5A, PABPC4, ART4, APEX1,
VPS8, BORCS5, INPP5D, SIGIRR, GJA5, FAM20B, GDF6, DEAF1, DDB2, MCC, AMIGO2, DHRS3, PRKCSH, POGLUT2, USP40, LAPTM5, ATP1A4, ARHGAP24, DDX17, HES2, TGFBI, EVA1C, YWHAB, PRKCA, FTO,
HIVEP1, FOXC2, ITGB8, SLC25A29, PPP3CA, SEPTIN8, TINAGL1, TGOLN2, NAV1, MTSS1, PLXNA2, CABLES1, LIMA1, FGD6, TTC27, TRAK1, CHCHD1, ADAM10, IPO5, EVA1A, ADGRG6, LRIG3, DOCK4, PCDH7, VCL,
DOCK7, EGLN1, RAB3B, PREX1, TNIK, TAB1, ADIRF, IGFBP3, GJA1, TBC1D16, BCL6B, IVD, TBC1D8B, PHLDA1, NRG1, LIPG, RASIP1, TCF12, DCTD, RGPD1, DNAAF5, GSN, RECK, PPM1F, PARD3B,
LMF1, FBLIM1, ARHGAP18, AREL1, MKI67, FARP1, RNF121, NCK1, RFTN1, FRMD4A, UNC13B, MARCKS, PTPRK, PARP9, STK39, C1orf21, SERPIND1, RASAL3, KNTC1, ABCC1, UQCC2, PLK2, AHNAK2, CDH5, NLRP1,
ITGB4, TBC1D2, GDF5, KDM1A, NELFCD, NOMO1, SIPA1L1, SOX12, DNAJC15, SLC7A14, NLGN1, MTFR1L, NSF, SLC33A1, PDE2A, TCIM, ADSS2, GLCE, SMAD2, PPP1R16B, LHFPL6, PM20D1, RBBP7, SHC3, MTHFD1L,
MBTPS2, CTBP2, CCL2, CAVIN1, BNIP3L, PRUNE2, MAST4, CCDC88C, TOP2B, ASPH, UFSP2, SRPX2, ERLEC1, COPS7A, DDR2, SMPD1, MAP7D3, NEK7, MAP4K2, PCOLCE2, FADS2, TBC1D22A, HLCS, MYL12B, TBL1XR1,
PHKB, DTNB, NREP, ID1, TGM2, PGAP1, IPO9, ENDOD1, C1orf115, UTRN, TLN1, MAML2, HIBADH, KIAA1549L, PSMD5, PRKAA1, SRGAP2, OGDH, IRAK1BP1, EML4, COX20, MYH9, PLEC, VOPP1, RAI14,
ARHGAP29, PRKD3, KIF20A, NLN, TUBA1A, IFI6, INAFM2, SOX7, FUT8, CTPS1, INSR, RBFA, DNM1L, PTK2B, SRPK1, AASDHPPT, ITGA5, RRAGA, BCR, MTA3, MAN1B1, FBH1, DYNLT1, TIPE1, RBFOX2,
FSTL1, APBA1, GALNT10, MBTPS1, CYB5B, PHF19, STIM1, TMEM37, PTGER4, SYT12, ABCB7, H6PD, NRCAM, CHD1L, VEPH1, MVP, CLEC14A, DAPK1, SPAAR, OSBPL5, CACNG6, WDR1, MSI2, RBMS3, PLXNA4,
ZNF185, ITSN1, RAB27A, TGFB2, TRNP1, UAP1, APEH, EXOC6B, OSBPL9, VIM, CD200, MYBBP1A, DDAH1, KLHL5, TOX, SCD5, GLIPR2, MSRB3, MB21D2, PARD3, AP4M1, ITPK1, BBS9, SEMA3C, SUFU,
ACAD9, PDE3A, TMEM254, DCBLD2, ANTXR1, IPO8, ZNF280D, ARSJ, IL4R, SCAMP1, STX17, ATXN10, TM7SF3, CPA4, ATP8B1, STMN1, CLMP, PI4KA, PARN, ANKRD1, KIFC1, SCARA3, LGR4, ARHGAP26, PDS5B,
ATG7, PARVA, TSPAN14, TANC1, SMAD3, BCAR3, ZNF22, CAV1, HNRNPLL, NR2F1, PAPPA, CAV2, RALGAPA2, COPG2, PRKCH, ARPIN-AP3S2, DMD, RAB11A, TMOD3, SEPTIN2, GPRC5A, TRIM37, MXRA7, TNS1, STN1,
CFH, OAS3, CD44, PDLIM1, TBC1D9B, DYNC1I2, MAT2A, SF3B3, CCNB1, PPM1H, PARP4, NRSN2, FBN1, MEST, DYM, KDM4C, ARHGEF28, EZR, POGLUT3, SMARCA1, TRIOBP, MTARC2, ANKRD50, SPG11, HYAL2,
ADGRL2, DUSP22, SNRK, MAPKAP1, IQCE, DNPEP, ALDH1A1, DPY19L1, NDE1, PLPP6, R3HDM2, TRAPPC9, KCTD12, TEAD1, C6orf89, ABR, ITM2A, ANP32B, ERGIC1, DBN1, EXOC2, TOP2A, WWTR1, PIR, SYNJ2,
NDRG4, EEF2K, ALCAM, TECPR1, PRICKLE1, MAGED1, BMP4, CROT, B4GALT7, TPR, C14orf119, SH2B3, CD9, NT5E, WRN, SSBP2, TPM1, STK24, MTR, RAPGEF5, KLF9, ARL4C, ALDH1A3, PPIC, CAVIN3,
SLC35D4, ARPC1A, TMEM123, FMNL2, DIP2A, MTERF4, DDX54, TUG1, MYH10, ZNF512B, RASAL2, KPNA2, WDR6, RALB, MMAB, SDHA, ASPM, TBC1D1, LMBR1, EHD1, GLT8D1, TNFRSF1B, DRAM1, NUCKS1, MFNG,
DCBLD1, PIK3R2, ZNF33A, PLPP1, GNG5, MTCL1, EIF1AX, ALDH18A1, CFLAR, GOT2, CPPED1, PALMD, RSU1, DIPK1B, PODXL, SH2D3C, ADAM23, TEAD4, EXT1, MARVELD1, TUBB, COL4A5, EGFR, EVL, ZDHHC2,
PRR15, GIMAP7, CAMK2D, MYOF, THBD, KIF13B, FYCO1, NSG1, GRK5, IGF2BP2, CTNNBIP1, FCHSD2, ERCC2, KANK1, MIOS, RORA, TNS3, PRG2, DOCK9, PITPNA, CEP192, APOBEC3C, EXOC6, SPTBN1, PRORP,
KLHL9, ST6GAL1, LTBP1, GALNT2, NUP205, KNL1, GRID1, LRRC17, ZDHHC3, UBQLN4, TRIM44, CRIM1, EEA1, HEG1, KSR1, PTPRG, MALL, COL6A1, EXOC4, COL6A2, MSMO1, LYPD1, PRKCE, ACTN1, TTC3,
SLC8B1, POTEH, PTK2, PRMT7, EXT2, TTC7B, NRDC, LRRC32, MMRN2, PBX1, TYMS, TGFBR2, MAOA, BIVM, MCL1, STEAP3, CNTROB, LNX1, GDF7, PIP4K2B, MYO1E, ZHX3, EPAS1, SLC1A1, FRMD6,
AXL, MYRIP, ASXL1, KIF23, IQGAP3, SLIT3, PKP2, CAND1, SLC20A1, DNASE1, XRCC1, URI1, GTSE1, HERC2, KDM4B, NRP1, THBS1, CYFIP1, UHRF2, SERPINA1, ANK3, RGS3, FYN, AURKB, SORBS2,
FER, NTHL1, NALCN, TGFBR3, TNFRSF21, LPP, SRSF8, RNF13, GRK3, TECPR2, PTPN18, PAPSS1, TBC1D25, AMOT, LMNA, CDH2, ANO10, SULF1, EIF2S3, PKP4, POLR1A, NUMB, INSIG2, ARHGEF10, CCDC9B,
ATP8B2, ESYT2, VCAM1, ST3GAL1, MTUS1, PCDH10, FLNB, CD99L2, GPX8, DIS3L2, TOM1L2, MIDEAS, BOK, KLHL4, LDB2, PTPRB, POMGNT1, LRBA, USP4, NUMA1, MARCHF4, PLSCR4, TTC31, PTPRA, DLGAP5,
DAB2, UACA, TFDP1, RIN2, RCN1, LRP11, GNG12, MAP3K20, SHISA3, CCDC85A, PDGFC, SH3BP4, FNBP1L, TMTC4, NDN, RNF144B, CLIP3, IL33R, EPS15, TMEM44, TCF7L2, RELL1, DOCK1, NYNRIN, KRT18,
FGF13, ARHGDIB, ANPEP, ACLY, CD93, S1PR1, TCF19, GTF2I, FAM111A, MGAT5, SBF2, VPS29, PTGFR, MRPS27, FAM120A, LAMA4, MOGS, GRB10, IPO11, PBRM1, NMT2, DNMT3A, APBB2, ABI2, SKA2,
TJP2, SLC16A12, GLG1, CERK, RGS4, ABCC4, MXD3, HFE, TEK, BKGD, INSYN2B, NDUFS1, CCDC61, LMBRD1, PRR11, EFCAB14, IKBKE, OXA1L, SP100, TBC1D5, EDN1

Down-regulated or lower (1666):
AAR2, AARS1, ABCC2, ABHD17B, ABHD3, ABHD4, ABL2, ABRAXAS2, ABT1, ACBD3, ACHE, ACOT1, ACSL3, ACTRT3, ACVR1, ADAT3, ADGRF4, ADIPOR1, ADIPOR2, ADM, ADM2, ADNP2, ADPRM, ADRM1, AEN,
AFF4, AFG2B, AHCYL1, AHSA1, AHSG, AIMP1, AKAP17A, AKAP8, AKAP8L, AKIRIN1, AKIRIN2, AKR1C1, AKR1C2, ALAS1, ALDH1L2, ALDH2, ALDOB, AMMECR1L, ANKLE1, ANKLE2, ANKRA2, ANKRD10, ANKRD34B, ANKRD37, ANKRD49,
ANKRD53, ANKRD54, ANTXR2, ANXA1, ANXA5, AOC2, AOC3, AP1AR, AP5B1, AP5Z1, APLP2, APOB, APOD, APOL6, ARF4, ARHGAP25, ARHGAP30, ARHGAP5, ARHGAP9, ARHGEF35, ARID3A, ARID5A, ARK2N, ARL4D, ARL6IP1,
ARMC5, ARMCX1, ARPC5L, ARRDC2, ARRDC3, ARRDC4, ARSH, ASB5, ASB6, ASB7, ASF1A, ASGR1, ASNS, ASPG, ASPNAT, ATF3, ATF4, ATF7IP2, ATG13, ATG14, ATG3, ATMIN, ATOSA, ATP1B1, ATP2A2,
ATP6V0B, ATP6V0D1, ATP6V0D2, ATP6V0E1, ATP6V1A, ATP6V1B2, ATP6V1C1, ATP6V1D, ATP6V1E1, ATP6V1G1, ATP6V1H, ATXN1L, ATXN2L, AVL9, B2M, B4GALNT1, BACE2, BAG3, BAG5, BAHD1, BAMBI, BANP, BAZ2A, BCAS2, BCL10,
BCL11B, BCL6, BCOR, BDKRB2, BECN1, BEX2, BHLHE40, BIN3, BLOC1S2, BLVRB, BNIP2, BNIP3, BNIP5, BOD1L1, BRD1, BRD2, BRF2, BRIP1, BRMS1L, BROX, BRPF3, BTG1, BTG2, BTG3, BTN2A1,
BUD31, C11orf58, C11orf96, C11orf97, C19orf38, C1orf52, C1orf54, C1QTNF9B, C1S, C2CD4B, C3orf38, C3orf52, C6orf89, C8orf76, CAB39, CABLES2, CACTIN, CACYBP, CANX, CARS1, CASP4, CATSPERD, CATSPERG, CBFA2T2, CBLL1,
CBR3, CBX4, CCDC117, CCDC127, CCDC174, CCDC47, CCDC59, CCDC77, CCDC9, CCDC93, CCL14, CCM2, CCNA1, CCND2, CCNG2, CCNK, CCNO, CCNT1, CCRL2, CCT2, CCT3, CCT4, CCT5, CCT6A, CCT8,
CD109, CD163L1, CD300LB, CD53, CDC123, CDC37L1, CDC42SE1, CDC6, CDH23, CDK11B, CDK3, CDK5R1, CDKN2AIP, CDKN2D, CDPF1, CDR2, CDYL2, CEBPB, CEBPE, CEBPG, CENATAC, CENPU, CEP170B, CEP350, CERS1,
CFAP20, CFAP57, CFAP70, CFI, CGAS, CGRRF1, CHAC1, CHD4, CHD7, CHIC2, CHKA, CHMP1B, CHMP5, CHORDC1, CHST15, CHST3, CIMAP1A, CIMAP1D, CIRSR, CLCF1, CLCN2, CLCN7, CLDN14, CLEC1A, CLEC1B,
CLK3, CLN8, CLU, CMAS, CNEP1R1, CNGA1, CNIH1, CNNM4, CNST, CNTNAP1, COASY, COG3, COL15A1, COL24A1, COL25A1, COL27A1, COL7A1, COLEC11, COLEC12, COPRS, COQ10B, COQ8A, CORO6, CP, CPEB2,
CPEB4, CPLX4, CPM, CPSF6, CPXM2, CRAMP1, CREBBP, CREBRF, CREM, CRIPT, CRNKL1, CRY1, CRY2, CRYBG1, CSKMT, CSNK1G1, CSNK2A2, CSRNP1, CSRNP2, CSRP2, CSTB, CSTF2, CTDP1, CTNS, CTR9,
CTSB, CTSD, CTSK, CTSL, CTSV, CWC15, CWC25, CXCL10, CXCL6, CXCL8, CYLD, CYTL1, CYYR1, DACT1, DAGLB, DAZAP2, DBR1, DCAF10, DCAF12, DCAF4L1, DCP1A, DDI2, DDIT3, DDIT4L, DDX10,
DDX24, DDX39A, DEDD2, DENND10, DERL1, DERL2, DGKG, DHX30, DHX36, DHX38, DIPK2A, DIS3, DLL4, DLST, DNAH10, DNAH11, DNAJA1, DNAJA2, DNAJA4, DNAJB11, DNAJB2, DNAJB6, DNAJB9, DNAJC2, DNAJC24,
DNAJC3, DNHD1, DNMT3L, DNTTIP1, DNTTIP2, DOC2B, DOHH, DOK2, DPF2, DPM1, DPYS, DR1, DRAXIN, DRD5, DSC3, DSCAM, DUS3L, DUSP12, DUSP4, DUSP5, DVL2, DYNLL2, DYRK1A, DYRK2, DYRK3,
E2F7, EAF1, EAPP, EDC4, EDEM1, EDNRB, EED, EEIG1, EID3, EIF1, EIF1AD, EIF1AY, EIF1B, EIF2AK3, EIF2B2, EIF2B5, EIF2S2, EIF3H, EIF4A3, EIF4EBP2, EIF4G2, EIF5, EIF5A2, ELAPOR1, ELF4,
ELL2, ELOC, ELOVL4, EMC3, EMCN, EMILIN1, EMILIN2, ENO2, ENTPD7, EPC1, EPC2, EPDR1, EPG5, EPHA8, EPHB2, EPHX1, ERCC3, ERN1, ERRFI1, ERV3-1, ETF1, ETNK1, ETS2, ETV3, ETV5,
EVPL, EXOC8, F2RL2, F3, F8A2, F8A3, FA2H, FABP4, FAF2, FAM133B, FAM149A, FAM168B, FAM171B, FAM177B, FAM194C, FAM222A, FAM32A, FAM47E-STBD1, FAM53C, FAM91A1, FAT2, FATE1, FBRS, FBXL19, FBXO10,
FBXO15, FBXO28, FBXO30, FBXO32, FBXO33, FBXO45, FBXO47, FBXO7, FBXO8, FBXW10B, FCGR3B, FEM1B, FEM1C, FER1L6, FGF16, FGFR3, FICD, FKBP4, FLCN, FLT4, FMR1, FNIP1, FOLR3, FOSL1, FOXC1,
FOXD1, FOXJ1, FOXL2, FOXRED2, FREM3, FRG1, FRMD8, FRS2, FSTL5, FTH1, FUBP3, FUT1, FXR1, FXR2, FZD1, FZD5, FZD7, GAA, GABARAPL1, GABRR2, GADD45A, GADD45G, GAN, GAPVD1, GAREM2,
GARIN1B, GARIN4, GARS1, GASK1B, GATA4, GATAD2B, GCC1, GCLC, GCLM, GCM1, GCNT2, GDF15, GET4, GFRA1, GH1, GHITM, GID8, GJA8, GLUL, GMEB1, GMEB2, GNA13, GNPDA1, GNRH2, GOLGA2,
GOLT1A, GOLT1B, GOSR1, GPATCH2L, GPATCH3, GPC1, GPCPD1, GPIHBP1, GPR157, GPR15LG, GPR25, GPR75, GPR75-ASB3, GPR84, GPRASP1, GPRASP2, GPX3, GRAP, GRAPL, GREB1, GRHL1, GRIK5, GRPEL1, GRPEL2, GSK3A,
GSR, GSTM1, GSTM5, GSTT1, GTF2B, GTF2F1, GTF2H1, GTF3C3, GTF3C4, GTF3C5, GTPBP10, GTPBP4, GUCY1B1, GZF1, H2AC21, H2AZ1, H3-3B, HAPSTR1, HASPIN, HAUS2, HAX1, HBA2, HBEGF, HBP1, HCCS,
HCLS1, HCN2, HCRT, HDAC5, HECA, HERPUD1, HES4, HES7, HEXIM1, HEY1, HFM1, HHIPL2, HIC2, HIKESHI, HINFP, HIPK1, HKDC1, HLA-A, HLA-B, HLA-DPA1, HLA-DRB1, HMGB2, HMGN4, HMGXB3, HMX3,
HOXA10, HOXA9, HOXD1, HPS1, HPSE, HS6ST1, HSBP1L1, HSP90AA1, HSP90B1, HSPA13, HSPA14, HSPA2, HSPA4, HSPA4L, HSPA8, HSPA9, HSPB8, HSPD1, HSPE1, HSPE1-MOB4, HTATIP2, HTR3C, HTRA3, HYOU1, ICAM1,
ID2, IDI1, IER5, IFRD1, IGF2, IGFALS, IGFBP2, IGHMBP2, IL17F, IL27, IL31RA, IL32, IL34, IL3RA, IL4I1, IL6R, IL7R, ING1, INHBA, INPP4B, INSYN2A, INTS12, INTS14, IP6K1, IP6K2,
IPMK, IRGQ, IRS2, IRX2, IRX4, IRX5, ISG20, ISM1, IST1, ITGA1, ITGA10, ITGBL1, ITLN1, ITM2C, ITPKC, JAM3, JKAMP, JMJD1C, JMJD6, JMY, KANSL2, KAT5, KBTBD8, KCMF1, KCNK1,
KCNN4, KCNQ2, KCTD10, KCTD5, KDM2A, KDM3A, KDM5A, KDM6B, KDM7A, KDSR, KEAP1, KHDC4, KIF21A, KIF21B, KISS1R, KITLG, KLC3, KLF5, KLHL11, KLHL15, KLHL21, KLHL24, KLHL25, KLHL28, KLHL6,
KLRG2, KMT5A, KRCC1, KRTAP5-2, L3MBTL1, LAD1, LAMP1, LAMTOR3, LAP3, LAPTM4B, LARP4, LARP6, LCP2, LEAP2, LGALS8, LGMN, LHX6, LITAF, LMTK2, LOC102724428, LONP1, LPIN1, LPIN2, LRIF1, LRIT3,
LRRC37B, LRRC4, LRRC47, LRRC58, LRRC59, LSMEM1, LTA, LTAP1, LTO1, LYSMD1, LYVE1, M6PR, MACIR, MACO1, MAD2L1BP, MAFF, MAFG, MAFK, MAGOHB, MANF, MANSC4, MAP1LC3B, MAP2K3, MAP3K14, MAP3K2,
MAP4K5, MAPK13, MAPK1IP1L, MAPK6, MAPKAPK2, MARCHF5, MARCHF9, MAU2, MAX, MBD1, MCIDAS, MCOLN1, MDK, MDM2, MED10, MED12L, MED19, MED23, MED26, MED28, MED31, MED9, MEF2D, MEPCE, METAP1,
METRNL, MGAM, MGAM2, MGP, MICB, MIER3, MIMS1, MINPP1, MIOX, MIS12, MIURF, MKRN1, MLF2, MLKL, MLLT11, MMADHC, MMP10, MMP12, MMP2, MMP27, MMP8, MOGAT2, MON1B, MORC3, MORF4L2,
MOSPD1, MPL, MRC1, MRNIP, MROH6, MRPL18, MRPL44, MRPL45, MRPL47, MRPL49, MS4A6A, MSL2, MSL3, MSL3B, MSX1, MSX2, MT1A, MTG2, MTHFD2, MTMR6, MUL1, MXD1, MYCL, MYCT1, MYD88,
MYO1B, MYT1, N4BP3, NAA30, NAA60, NAB2, NAIF1, NARS1, NAT8, NCKAP5L, NCS1, NDEL1, NDFIP1, NDRG1, NDUFAF4, NFIL3, NFKB2, NFKBIB, NFKBIZ, NGDN, NHERF1, NIPA1, NKAPL, NKPD1, NKX2-5,
NLRP2B, NMNAT1, NMU, NMUR1, NOAZFP, NOCT, NOL6, NOL8, NOMO3, NOP56, NOP58, NOSIP, NOTCH3, NPBWR1, NPC1, NPC1L1, NPLOC4, NPTX2, NPTXR, NQO2, NR1H2, NR4A2, NRBF2, NRBP1, NRDE2,
NRIP3, NSMCE3, NSUN5, NUDC, NUDT16, NUDT9, NUP153, NUP58, NUPR1, NUS1, NUTM2E, NXF1, NXT2, OAF, ODAPH, OFD1, OGA, OGFRL1, OR6J1, OSBP, OSER1, OSGIN1, OSGIN2, OSTM1, OTUD1,
OTUD3, OTUD7B, P2RX4, PANK2, PANX1, PAPPA2, PAQR3, PARD6G, PARL, PAX9, PCDHGA12, PCF11, PCLO, PCSK1, PCYT1A, PDHX, PDPR, PDRG1, PDZD8, PEG10, PELI3, PER1, PER2, PES1, PFKFB3,
PGBD2, PGF, PGM3, PHAX, PHF1, PHF23, PHF5A, PHGDH, PHRF1, PHYH, PI3, PI4K2A, PIDD1, PIGA, PIKFYVE, PIM2, PIP4K2C, PIP4P1, PIP5K1A, PITHD1, PITRM1, PKNOX1, PLA2G4C, PLAA, PLAGL2,
PLCD1, PLD6, PLEKHA3, PLEKHA4, PLEKHB2, PLEKHF2, PLEKHG1, PLEKHM1, PLEKHO1, PLEKHO2, PLIN2, PLP1, PLPBP, PLPP2, PLRG1, PLXNC1, PMAIP1, PNPLA8, POC1B-GALNT4, POLDIP3, POLG2, POLR1F, POLR2A, POLR2C, POLR2H,
POLR3C, POM121, POM121C, POMC, POMP, POU3F1, POU6F1, PPID, PPIF, PPM1A, PPM1D, PPME1, PPP1R15A, PPP2CA, PPP2CB, PPP3R1, PPP4R3A, PPTC7, PPY, PRDM2, PRDM4, PRDX1, PRDX5, PRICKLE3, PRKAB1,
PRKRIP1, PRNP, PROX1, PRPF4, PRRT1B, PSAT1, PSEN1, PSMA1, PSMA2, PSMA5, PSMA6, PSMB1, PSMB2, PSMC1, PSMC2, PSMC4, PSMC6, PSMD1, PSMD12, PSMD14, PSMD2, PSMD3, PSMD6, PSMD7, PSPN,
PTAFR, PTCH1, PTER, PTGES3, PTGR1, PTGS1, PTGS2, PTH2R, PTHLH, PTPN11, PTPN22, PTPRU, PXDC1, PYDC1, RAB21, RAB2B, RAB32, RAB5A, RAB5C, RAB5IF, RAB7A, RABGEF1, RABGGTB, RAD54L2, RAD9A,
RAD9B, RADIL, RAMAC, RAP1B, RARS1, RASD1, RASGRP3, RASSF2, RASSF4, RB1CC1, RBAK-RBAKDN, RBBP6, RBM14-RBM4, RBM15, RBM18, RBM22, RBM27, RBM33, RBM4, RBSN, RC3H1, RCAN1, RCE1, RDH10, RELA,
RELN, REST, RETREG2, RFFL, RFK, RFPL3, RFPL4B, RGMB, RGS16, RGS2, RHBDD2, RHEB, RIMKLA, RIOK2, RIOK3, RIOX1, RIPK1, RLF, RLIM, RMC1, RMND5A, RNASE7, RNASEH2A, RNF103, RNF11,
RNF138, RNF139, RNF141, RNF145, RNF150, RNF168, RNF185, RNF19B, RNF24, RNF25, RNF31, RNF4, RNF40, RNMT, ROBO1, RORA, RORB, RP9, RPAP1, RPF1, RPL26, RPL9, RPP25, RPP30, RPRD1B,
RPRML, RPS4Y1, RRAGC, RRAGD, RRN3, RSL24D1, RSPO2, RSRC2, RTCA, RTL5, RTP1, RUFY4, RUNX3, RUSC2, RYBP, SAC3D1, SACK1G, SAFB, SAFB2, SAMD11, SAMD4B, SAMD8, SAMTOR, SAP18, SAR1A,
SARAF, SARS1, SART3, SAT2, SAV1, SBDS, SBNO1, SBSN, SCAF4, SCAMP5, SCML1, SCN5A, SCPEP1, SCYL1, SDC4, SDE2, SDR42E1, SEC14L2, SEC23B, SEC24A, SEC24D, SELENOK, SELENOS, SEMA3G, SEMA4C,
SEPHS1, SEPHS2, SERINC1, SERP1, SERPINC1, SERPINH1, SERTAD1, SESN2, SETD1B, SF3B4, SH3BP5L, SHISAL1, SHOC2, SIAH2, SIPA1L2, SIRPA, SIRPB1, SIRT1, SIRT6, SIRT7, SLBP, SLC10A1, SLC12A8, SLC16A14, SLC16A9,
SLC1A4, SLC22A15, SLC25A17, SLC25A18, SLC25A21, SLC25A25, SLC25A33, SLC25A37, SLC25A44, SLC26A11, SLC2A3, SLC2A5, SLC30A1, SLC35D1, SLC36A1, SLC38A1, SLC38A5, SLC38A7, SLC39A14, SLC3A2, SLC41A1, SLC43A2, SLC44A2, SLC4A9, SLC5A11,
SLC5A3, SLC67A2, SLC6A8, SLC7A11, SLC7A5, SLC7A8, SLC9A1, SLFN5, SLU7, SMARCD1, SMCR8, SMG8, SMIM15, SMIM29, SMIM41, SMOC2, SMOX, SMPDL3A, SMTN, SMU1, SNAP23, SNAP91, SNAPC1, SNIP1, SNN,
SNRPA1, SNRPB2, SNX11, SNX16, SNX2, SNX3, SNX8, SNX9, SOCS1, SOCS4, SOD1, SOHLH1, SON, SORT1, SPART, SPATA2, SPATA21, SPATA22, SPATA2L, SPECC1, SPHK1, SPI1, SPINDOC, SPIRE1, SPRING1,
SPTY2D1, SPX, SQSTM1, SRC, SRGAP2, SRP19, SRP68, SRRT, SRSF1, SRSF7, SRXN1, SSX1, SSX4, ST13, ST8SIA1, STARD7, STAT3, STC2, STEEP1, STIP1, STK35, STMN3, STRIP2, STX3, STX6,
SUGT1, SULF2, SULT1C4, SULT4A1, SUPT4H1, SUPT5H, SUPT6H, SUPT7L, SUPV3L1, SURF4, SUSD5, SYF2, SYNM, SYNRG, TACSTD2, TADA2B, TAF13, TAF7, TAF8, TALDO1, TARS1, TAX1BP1, TBC1D13, TBC1D15, TBC1D23,
TBC1D7, TBCC, TBP, TBPL1, TBXAS1, TCEAL9, TCF7L1, TCHH, TCP1, TDG, TDP2, TECTA, TENT4A, TENT4B, TENT5A, TERF2, TERF2IP, TES, TEX10, TEX26, TEX29, TFB2M, TFEC, TFIP11, TFPI2,
TFRC, TGFBR1, THAP1, THUMPD2, TIMM17A, TIMM44, TIPARP, TJAP1, TJP3, TLCD2, TLE3, TLK2, TLR1, TMC4, TMED2, TMED7-TICAM2, TMEM116, TMEM125, TMEM132E, TMEM140, TMEM169, TMEM170A, TMEM200C, TMEM255A, TMEM33,
TMEM41A, TMEM59L, TMEM70, TMEM87A, TMF1, TMPPE, TMX2, TNFAIP2, TNFRSF10A, TNFRSF10B, TNFRSF10D, TNFRSF12A, TNFSF9, TNN, TNPO3, TOB1, TOLLIP, TOP3A, TOP3B, TOR1A, TOR1AIP2, TP53INP2, TPBG, TPD52L2, TPRG1L,
TPRN, TPRX1, TRA2A, TRA2B, TRAF4, TRAFD1, TREML4, TRIB1, TRIB3, TRIM11, TRIM16, TRIM25, TRIM26, TRIM4, TRIM68, TRIM73, TRMT10A, TRPM5, TSC1, TSC22D1, TSC22D3, TSEN15, TSGA10IP, TSHZ3, TSKU,
TSPAN11, TSPAN12, TTC1, TTC38, TTC4, TTI2, TUBA1C, TUBA4A, TUBB2A, TUBE1, TUFT1, TXNL1, TXNL4B, TYRO3, TYSND1, TYW3, UAP1L1, UBALD2, UBAP1L, UBE2A, UBE2B, UBE2D3, UBE2J2, UBE2O, UBE2Q1,
UBE2QL1, UBE4A, UBN1, UBQLN1, UBR4, UBTF, UBXN4, UBXN8, UFD1, UGCG, ULBP1, ULBP2, ULK1, UNC119, UNC50, UNKL, UPF1, UQCC4, UQCRFS1, UROC1, USF2, USP11, USP19, USP21, USP22,
USP36, USP38, USP42, USP8, USP9Y, USPL1, UTP25, UTY, UVSSA, VAMP7, VAPA, VASN, VCPIP1, VEGFA, VIL1, VLDLR, VPS11, VPS18, VPS26C, VPS37A, VPS37B, VPS39, VPS4B, VWA1, VWF,
WAC, WAPL, WARS1, WASHC2A, WBP11, WBP2, WDR24, WDR38, WDR45B, WDR74, WDR81, WFIKKN2, WHAMM, WHRN, WIPI2, WNT9A, WSCD1, WTIP, XAB2, XBP1, XCR1, XKR7, XPC, XPNPEP3, XPO1,
YJU2B, YKT6, YOD1, YPEL5, YRDC, YTHDC1, YTHDF2, YTHDF3, YWHAG, ZBED8L, ZBTB1, ZBTB17, ZBTB2, ZBTB21, ZBTB34, ZBTB39, ZBTB41, ZBTB43, ZBTB6, ZC3H12C, ZCCHC10, ZCCHC14, ZDHHC11B, ZDHHC18, ZFAND2A,
ZFAND5, ZFAND6, ZFP37, ZFPM1, ZFTA, ZFY, ZFYVE1, ZFYVE26, ZFYVE27, ZIC1, ZIC4, ZIM3, ZKSCAN2, ZMAT2, ZNF101, ZNF121, ZNF140, ZNF160, ZNF197, ZNF200, ZNF211, ZNF212, ZNF213, ZNF222, ZNF251,
ZNF254, ZNF267, ZNF274, ZNF28, ZNF280B, ZNF281, ZNF316, ZNF317, ZNF318, ZNF319, ZNF329, ZNF350, ZNF384, ZNF385A, ZNF394, ZNF398, ZNF415, ZNF418, ZNF419, ZNF425, ZNF426, ZNF431, ZNF432, ZNF433, ZNF44,
ZNF441, ZNF442, ZNF461, ZNF473, ZNF483, ZNF484, ZNF490, ZNF507, ZNF513, ZNF516, ZNF532, ZNF546, ZNF547, ZNF550, ZNF557, ZNF563, ZNF585B, ZNF596, ZNF610, ZNF614, ZNF618, ZNF622, ZNF626, ZNF627, ZNF646,
ZNF662, ZNF669, ZNF682, ZNF689, ZNF697, ZNF700, ZNF701, ZNF721, ZNF736, ZNF738, ZNF746, ZNF75A, ZNF761, ZNF765, ZNF777, ZNF778, ZNF783, ZNF79, ZNF791, ZNF800, ZNF823, ZNF829, ZNF841, ZNF843, ZNF844,
ZNF845, ZNF846, ZNF92, ZNFX1, ZPR1, ZRANB1, ZSCAN12, ZSCAN18, ZSCAN20, ZSCAN23, ZSCAN25, ZSCAN29, ZSWIM4, ZSWIM8, ZUP1, ZXDC

Study: GSE77108
